SYK KD human GSE16200 sample 467
Homo sapiens, Enrichr library Gene Perturbations from GEO

Study: GSE16200
Set type: genes differentially expressed after knockdown, knockout, mutation or overexpression of the named gene
Resource: http://www.ncbi.nlm.nih.gov/geo/

Up-regulated or higher (300):
CCNB2 CSRP2 PFKFB3 DEPP1 PBK LIG1 KCTD14 AXL CCNB1 HGSNAT LOC100505584 KRT14 SCD5 MAP3K7CL STC1 PRC1 RFC4 ENO2 INSIG2 PRPF19 TSPAN1 PFKP LTBP1 ZBED2 RRAS
SLC16A1 TPBG WASF2 FAM114A1 CCNG1 SGCE NEK2 CLCA2 TMSB15B ERF CAVIN3 FZD2 NFIL3 SLC6A8 SPAG4 CDK4 SYMPK CDK1 BIK FAM13A ANGPTL4 SERPINE1 MELK NCAPG2 WLS
P4HA2 ACADVL PRPS1 TMCO1 KIF20B RAC3 DTYMK CDKN3 GJA1 GOLGA8B DLGAP5 ESPL1 PHGDH DEK GGH ACSL4 NAV2 TK1 WASF1 SIVA1 ZMYM3 CA12 MCM7 KIF11 GBE1
MARCKSL1 CD70 H1-0 PLOD2 EVI2B CENPE ESYT1 ANG ADAM15 CLEC2B RBPJ ARHGAP45 NREP KIFC1 HMGA2 BNIP3 TNNT1 VLDLR NCAPH CCNA1 SLC6A10P GINS1 MT1X NNMT MRGBP
MTMR6 DLST TIMP1 B3GNT1 SLC27A3 PCSK1 IFNGR2 PDK1 PTTG1 TSPAN4 MFGE8 HMGB2 QSOX1 KIF20A UBE2C ANKRD10 PLOD1 ISG20 ZNF292 DPYD PIMREG RNASE4 CD320 PRMT1 NUPR1
MT1F DDX39A PTTG3P ACOX2 KIF22 PLEK2 SERPINE2 SLCO4A1 SMC2 TMEM45A ASPM LMNB1 PSRC1 POLD1 MXI1 TRIB3 TCEAL9 TTK FANCG SERPINH1 IFI16 CCNA2 SHCBP1 AREG HMMR
RLF UBE2E3 IGFBP6 KDM3A HS3ST3A1 SRPX BCKDHA CIT DPYSL2 LAMB3 TSC22D1 FPGS TNIP1 MAF GPSM2 THOC6 SMS NCAPD2 CIB1 SMTN SLC2A1 TDP1 NDRG1 RRAGA SYNE2
PGM1 LINC00623 KIF2C ECT2 CENPM CDCA3 GUSB FANCI DDB2 CKS1B SCD PEMT SDCBP HAUS4 GINS4 TOP2A SLC5A3 GOLGA8H P4HA1 PRIM1 ILK KIF18A TGFB1 HDHD5 TREM1
FADS1 LGALS7B PAM KIF4A NT5E IL1R2 CTNNAL1 STC2 HPCAL1 PITPNC1 PLK1 PTGS1 PPP2R3B CYP27B1 AURKB GSDME ORAI3 NUDT1 KIF14 FLOT2 CXCL1 EGLN3 APOBEC3C PDLIM2 OPHN1
ADD3 LOX AKR7A2 SLCO1B3 EMC9 CLASRP GYS1 FOXM1 VIM TRMT2B VEGFB CLPTM1 VEGFA MYBL2 PLP2 BNIP3L ERO1A SMYD3 FN1 LOXL2 MALL SFXN3 VKORC1 POLM ZNF395
CKAP4 PARP16 EGLN1 ITGA5 TMCO6 HMGB3P1 ANKZF1 CDC20 BIRC5 EMP3 RPA3 PGK1 NARF CENPI OIP5 PID1 ALDOC PROCR TGFB1I1 TNNI2 RTEL1 SHMT2 COL17A1 HMGB3 HTRA1
RAB20 PIH1D1 PPP1R13L CA9 ORC1 BAX MPI PCLAF IGFBP7 DUSP6 CARHSP1 MCM2 FSCN1 RNASEH2A BUB1B IER3 CCNG2 TAGLN2 ETV5 SERPINA3 UNG HILPDA CXCL2 NT5DC2 PCOLCE2

Down-regulated or lower (300):
ABCA12, ABHD6, ACOX3, ACSF2, ACYP2, ADIRF, AKR1B10, AKTIP, ALDH1A3, ALDH3A1, ALDH3B1, ALPP, AMOTL2, AOC1, AP1M2, AREL1, ARL5A, ASAP3, ATOX1, ATP6V1B1, ATP6V1G1, AZGP1, B3GNT2, B4GALT4, B4GALT5,
BAMBI, BBLN, BBOX1, BCAS2, BCL6, BHLHE41, BOLA2, BTBD3, C1orf116, C2CD2, C3, C6orf120, CA2, CACNA2D3, CALML5, CAMK2G, CCN1, CCN2, CCND1, CD14, CD24, CD36, CDH16, CDR2L, CHCHD7,
CHN1, CHP1, CLCN3, CLDN1, CLDN4, CLDN7, CLDN8, CLIC3, CLINT1, CLIP1, COBL, COQ10B, CORO1A, CRIP2, CROT, CRYAB, CRYBG2, CST6, CYB561D2, CYB5A, CYP1A1, CYP1B1, CYP4B1, CYP4F3, CYRIA,
DDAH1, DEFB1, DENND1B, DHRS3, DKK1, DLX2, DNAJB14, DNAJC12, DNAJC15, DSC2, DSG3, EGR3, ELF3, EMP1, ENC1, ENTPD4, EPB41L4A, FERMT2, FOXA1, FUCA1, FXYD3, GATA3, GBA1, GBA1LP, GBP1,
GBP2, GCLM, GDPD3, GLUL, GPR137B, GPRC5A, GRAMD2B, GSE1, GSR, GTPBP8, H1-2, H2AC19, H2AC6, H2BC12, H2BC12L, H2BC21, H2BC4, H2BC5, H2BC6, H2BC9, HACD2, HCAR3, HERC6, HMOX1, HOPX,
HOXA1, HOXA9, HOXC13, HPGD, HPS5, HPSE, HSD11B2, HSPB1, HSPH1, ID2, ID3, IDH1, IFI27, IFI6, IL18, ISG15, IVL, KIAA0232, KLK10, KLK5, KLK6, KLK7, KLK8, KRT10, KRT13,
KRT16, KRT17, KRT23, KRT4, KRT6B, LCN2, LGALS3, LIG4, LIN7B, LXN, LYPD3, MAFB, MAPK6, MARCHF2, METRN, MFSD1, MFSD6, MIR22HG, MITF, MMP7, MOSPD1, MRS2, MSMB, MUC1, MYL9,
NACC2, NAGK, NAT1, NCF2, NEBL, NECAB3, NEDD4L, NEK7, NFE2L1, NME5, NQO1, NR3C2, NSF, NT5C2, NUP58, OLFML3, OR7E14P, PADI2, PADI4, PAK6, PCDHA1, PCYOX1L, PI3, PIP4K2C, PIR,
PLAAT4, PLAC8, PLK2, PNMA1, PPARG, PPIP5K2, PPL, PRKCD, PRR15L, PSCA, PSMB10, PTS, PXMP4, RAB11FIP1, RAB25, RABGGTB, RAPGEFL1, RARRES1, RETREG1, RHOBTB3, RHOD, RIPK4, RIT1, RMDN3, RND3,
S100A9, S100P, SAA2, SAMD9, SCEL, SECISBP2L, SELENOP, SERPINB13, SERPINB2, SERPINB3, SETP4, SLC16A4, SLC16A5, SLC22A5, SLC25A20, SLC29A3, SLC35D2, SLC46A3, SLC48A1, SLC67A1, SLPI, SPAG1, SPIN1, SPRR1A, SPRR1B,
SPRR2B, SPSB1, SPTBN2, ST6GALNAC5, STARD13, STAT4, STK39, STX12, SULT1B1, SULT1E1, SULT2B1, SYNGR2, TACC2, TAF13, TAGLN, TCEAL4, TGM1, TIGAR, TIMP2, TM4SF1, TM7SF2, TMEM126B, TP53I3, TPD52L1, TPM1,
TRAK2, TRIM16, TRIM22, TRIM31, TSPAN31, TTC9, TUFT1, TXNRD1, UBE2H, UGT1A10, UGT1A4, USP46, VGLL1, VILL, WDR37, WDR73, WNT4, WWC1, YIPF1, ZMAT3, ZNF185, ZNF365, ZNF706, ZNF750, ZNF91
